# Leflunomide-30 mg/kg in Corn Oil-Rat-Spleen-1d

Organism: Rattus norvegicus
Source: Enrichr library DrugMatrix
Set type: genes differentially expressed in rat or human cells and tissues after a compound
Resource: https://ntp.niehs.nih.gov/drugmatrix/

Up-regulated or higher (310):
Abcb10, Acaa2, Acadvl, Ackr3, Acly, Acsl4, Akt2, Alad, Alas2, Als2cl, Amy2-ps2, Ankmy2, Anp32e, Ap2m1, Apoe, Arf5, Arl6ip5, Asns, Atosb, Atp1b3, Atp5mc3, Atp6v1h, Aurkb, Bcas2, Bcr,
Bnip3l, Btg2, C17h6orf62-ps1, C1qb, C1qc, Ca2, Calm3, Cav1, Cavin2, Cavin3, Ccl5, Ccni, Cd36, Cd47, Cd53, Cd63, Cdc25b, Cdk1, Cdkn2c, Cdr2, Cebpd, Cela1, Cenpt, Churc1, Clic2,
Cln6, Clp1, Clps, Cltc, Clu, Cmpk1, Cnot2, Cnot8, Cnp, Cnppd1, Cnpy3, Col4a1, Copz1, Cp, Cpa1, Cpb1, Cpeb4, Creg1, Crlf3, Crtap, Csde1, Csrp1, Ctbp1, Ctrl, Ctsf,
Cxcl10, Cxcl12, Cyb5r4, Dennd5a, Depdc5, Dhrs1, Dhrs11, Dnase1l3, Dut, Egln1, Eif2ak1, Eif4g2, Eif5, ELA2, Eln, Emb, Enc1, Entpd4, Ets1, Eva1b, Exoc3l4, Fads1, Fam111a, Fam117a, Fam174a,
Fbxo7, Fcgr3a, Fcgrt, Fcna, Fech, Fen1, Fn3k, Fnbp1, Furin, Gabarap, Gadd45a, Gapvd1, Gata1, Gdi2, Ggh, Glul, Gpcpd1, Grn, Gsta2, Guk1, Gypc, H1f0, H2ax, Hadhb, Hal,
Haus4, Hdac1, Hemgn, Herpud1, Hk1, Hmbs, Hmgb2, Hmox1, Hnrnpa1, Hnrnpk, Hprt1, Ifit1, Ip6k1, Iqgap3, Itm2c, Kansl3, Kcna2, Kcnn4, Kel, Kifc1, Klf6, Klf9, Pnp, Kmt2c, Kmt5a,
Lamp2, Lamtor1, Laptm5, Lgals3bp, Lig1, LOC100125365, LOC120102456, Loxl1, Lrba, Lrg1, Lrp1, Lrp11, Ltbp4, Lyl1, Maf, Maf1, Marcksl1, Mbtps1, Mdc1, Memo1, Mfge8, Mgp, Minpp1, Mki67, Mknk1,
Mkrn1, Mmp14, Mpst, Mrfap1, Mrps5, Myh9, Nap1l4, Ncaph2, Ndufb5, Nedd4, Nedd4l, Nfe2, Nfib, Niban2, Ninj1, Nmnat3, Nprl3, Nr1h3, Nudt4, P4hb, Pabir1, Pcbp1, Per1, Pfdn2, Picalm,
Pik3cd, Pip5k1b, Pla2g1b, Plcg1, Pnpla2, Pnrc1, Pon2, Ppp1r9b, Ppp2ca, Ppp2r1b, Prc1, Prdx2, Prelid1, Prex1, Prf1, Prg2, Prpf6, Prph, Psmb7, Psmd11, Psmd2, Psmd3, Psme4, Pttg1ip, Pygo2,
Rab11b, Rack1, Rassf5, Rb1, Rec114, RGD1561181, RGD1563521, Rhog, Rnf10, Rnps1, Rpia, Rpl10, Rps15, Rpsa, Rsad2, RT1-Da, Sdcbp, Selenbp1, Selenof, Selenop, Septin4, Sert1, Sf3b2, Shisa5, Slc25a36,
Slc30a9, Slc3a2, Slc40a1, Slc6a18, Slco2b1, Smad5, Snw1, Snx3, Snx33, Sparc, Srsf5, Stat1, Stip1, Stmn1, Stmp1, Stradb, Sumo3, Sycn, Taldo1, Tatdn2, Tcp1, Tcp11l2, Tfrc, Tln1, Tmcc2,
Tmem176a, Tns1, Tpt1, Traf3ip2, Trak2, Trappc1, Tspan8, Ttyh3, Tuba1b, Tubb4b, Tubb5, Txn1, Txnip, Ube2b, Ube2r2, Ube2z, Ubqln1, Ucp2, Uhrf2, Urod, Usp7, Vamp2, Vcam1, Vdac3, Vmp1,
Wbp2, Wdr45, Wdr83os, Wipf1, Xpo7, Ypel3, Ypel4, Ywhah, Zfand6, Zfp36l2

Down-regulated or lower (290):
Abhd8, Abi1, Acyp1, Adora3, Akap17a, Anapc2, Ankrd10, Ankrd13c, Anxa1, Apobec1, Arap1, Arhgap4, Arhgdib, Arhgef18, Arhgef3, Arid1b, Arl5c, Arpc1b, Asic3, Asxl1, Atp2b1, Atp5f1d, Atp5mc1, Atp5mc2, Atp5mf,
Baat, Banf1, Baz1b, Blk, Bst1, Bud23, C1h11orf98, C1qbp, Capn15, Capn9, Ccl6, Ccnt2, Cd37, Cd48, Cd74, Cert1, Cfl1, Chchd3, Chst10, Cisd1, Ckap5, Clta, Cndp1, Cnot10, Commd4,
Cops4, Cotl1, Cox7a2l, Cr1l, Creld2, Ctla2a, Ctnnbl1, Ctsh, Cxxc5, Cycs, Dohh, Dynll1, Dyrk2, Eef1b2, Eef1g, Eif3h, Eif4e2, Eif5b-ps1, Emc10, Erp29, Ewsr1, Faap24, Fbl, Fcf1, Fcmr,
Fkbp11, Flna, Fmnl1, Foxa3, Fth1, Galnt2, Gar1, Ghdc, Glcci1, Glod5, Gmfg, Gpnmb, Gpr21, Hmga2, Hmgb1, Hmgn1, Hmgn3, Hrg, Hsbp1, Hspa8, Hspe1, Hypk, Ibsp, Id2, Ifngr1,
Il18, Impact, Inhbe, Ints14, Ipo7, Irf7, Jchain, Jmjd1c, Katnbl1, Lage3, Lamtor2, Lcp1, Lcp2, Ldhal1, Lgals3, Llph-ps1, LOC100910973, LOC366772, LOC498277, LOC685020, LOC685548, Lsm5, Lsp1, Luc7l2, Lyar,
Lyz2, Macroh2a1, Map4k2, Marcks, Mat2b, Med1, Mgat3, Micos10, Morc3, Mrpl18, Mrpl28, Mrpl42, Mrps28, Mrps35, Mxd4, Mycbp2, Myo9b, Nap1l1, Ndufv2, Nedd8, Nme2, Nop10, Npm1, Nptxr, Npy,
Nxt1, Oas1k, Ola1, Ostf1, Papola, Papss1, Pcsk7, Pcyt1a, Pdcd2, Pfdn5, Pgam1, Pgap6, Pgk1, Pilrb2l2, Pip5k1c, Pkib, Pop5, Popdc2, Ppm1f, Ppp4r3a, Prpf38b, Prpf39, Prpsap2, Psma2, Psma4,
Psma5, Psma6, Psmb3, Psme2, Ptcd3, Ptpn18, Ptpn7, Ptprc, Pts, Pycard, Qki, Rab24, Rab5if, Rai14, Ran, Rasa3, Rbis, Rbm3, RBMXRT, Rexo2, Rexo4, Rfc1, Rilpl2, Ripk3, Rnasel,
Rnaset2, Rnpc3, Rpl10a, Rpl21, Rpl23, Rpl29, Rpl32, Rpl35a, Rpl39, Rpl6, Rps10, Rps11, Rps17, Rps19, Rps20, Rps5, Rps6, Rps7-ps20, Rps8, Rrp1, Rrp7a, Rsl1d1, RT1-DMb, S100a4, S100a9,
S100b, Samm50, Sars1, Scn4a, Sdhb, Selenoh, Sema6d, Sf3b3, Sh2b1, Sh3bgrl3, Shmt2, Skic8, Slc4a1, Slc7a12, Slk, Slpi, Slu7, Smap2, Smim14, Smim7, Sms, Snrnp25, Snrpel1, Snx5, Son,
Spon2, Spop, Srrm2, Ssr3, Stt3b, Stx1b, Sub1, Swi5, Tacr1, Taf6l, Tagln, Tardbp, Tbca, Tbce, Tcof1, Tent4b, Timm10, Tln2, Tmed9, Tnf, Tpm2, Traf3ip3, Tram1, Trim5, Trpm7,
Tsc22d4, Tyrobp, Uba2, Ubr7, Uqcrh, Usp2, Utp3, Vamp4, Vim, Vps51, Wbp1l, Ybx1, Yrdc, Zc3h15-ps3, Zcchc7
